Gene list: CRCGN015_MCF10A.WT.HP_24H:I13
Species: Homo sapiens
Database: Harmonizome dataset Carcinogenome Chemical Perturbation Carcinogenicity Signatures
Description: toluene diisocyanate 101.79 um perturbation at 24 h in MCF10A.WT.HP (Carcinogenome)
Set type: small molecule perturbation
Association: gene-small molecule perturbation associations by differential expression of gene following small molecule perturbation
Measurement: gene expression by L1000 assay

Increased expression (20):
- KLHL21 (kelch like family member 21)
- SPAG4 (sperm associated antigen 4)
- E2F2 (E2F transcription factor 2)
- CLNS1A (chloride nucleotide-sensitive channel 1A)
- PPP1R13B (protein phosphatase 1 regulatory subunit 13B)
- NARS2 (asparaginyl-tRNA synthetase 2, mitochondrial)
- TIAM1 (TIAM Rac1 associated GEF 1)
- ALG8 (ALG8 alpha-1,3-glucosyltransferase)
- PKN1 (protein kinase N1)
- RSF1 (remodeling and spacing factor 1)
- THAP12 (THAP domain containing 12)
- AAMDC (adipogenesis associated Mth938 domain containing)
- TCFL5 (transcription factor like 5)
- PDIA5 (protein disulfide isomerase family A member 5)
- KCTD14 (potassium channel tetramerization domain containing 14)
- GRPEL1 (GrpE like 1, mitochondrial)
- PPARG (peroxisome proliferator activated receptor gamma)
- INPP1 (inositol polyphosphate-1-phosphatase)
- TIPARP (TCDD inducible poly(ADP-ribose) polymerase)
- RPS6KA1 (ribosomal protein S6 kinase A1)

Decreased expression (13):
PIK3C2B, COG7, VDAC1, PPP2R5E, COPS7A, TENT4A, NLRP4, AAMP, DNASE2, HEATR6, GDF15, KATNIP, IL10RB
